# CPC011 HT29 6H-topotecan hcl-10.0

Organism: Homo sapiens
Source: Enrichr library LINCS L1000 Chem Pert
Set type: genes differentially expressed after treatment with a drug or compound
Resource: https://clue.io/

Up-regulated or higher (77):
LST1, TRIM13, YME1L1, AGRN, SLC26A1, CDK10, DPT, PMP22, NR0B1, ZWINT, LDB1, LAPTM5, CCDC59, HNRNPA3, APOA1, ARHGAP26, CCL27, BBIP1, UBE2C, AICDA, FN1, ADARB1, DOCK6, PHC1, TWF2,
COLGALT2, HUS1, ST3GAL6, APRT, ADCK2, IMPG1, ASAP3, BTD, ZWILCH, ECEL1, CD40, BIN3, NR2F6, ITGB3, TG, C1orf56, HSPA13, ZSCAN2, GP9, PRCP, NR4A2, PNLIPRP2, GTF2E2, ATP6V0A1, RARB,
ERG, CASQ2, TMT1A, C11orf71, DCAF11, ACOX1, NPBWR2, PMPCA, PTMA, B4GALT7, NRP1, AP2S1, HAB1, ID3, BAG5, RASGRF1, CCL4, FAXDC2, OPRM1, NPR2, ZSCAN18, ATXN2L, GHR, LAMB4, EDEM3,
SUV39H1, CDC14A

Down-regulated or lower (94):
- SQSTM1 (sequestosome 1)
- EYA2 (EYA transcriptional coactivator and phosphatase 2)
- ANPEP (alanyl aminopeptidase, membrane)
- MAP2K5 (mitogen-activated protein kinase kinase 5)
- CCDC6 (coiled-coil domain containing 6)
- DENND1C (DENN domain containing 1C)
- FUT7 (fucosyltransferase 7)
- MISP (mitotic spindle positioning)
- IL4R (interleukin 4 receptor)
- NUSAP1 (nucleolar and spindle associated protein 1)
- C2orf68 (chromosome 2 open reading frame 68)
- HROB (homologous recombination factor with OB-fold)
- PLSCR3 (phospholipid scramblase 3)
- COQ8A (coenzyme Q8A)
- GDNF (glial cell derived neurotrophic factor)
- H2BC8 (H2B clustered histone 8)
- PLSCR2 (phospholipid scramblase 2)
- SLC29A1 (solute carrier family 29 member 1 (Augustine blood group))
- MTCL1 (microtubule crosslinking factor 1)
- HOXA2 (homeobox A2)
- DDAH2 (DDAH family member 2, ADMA-independent)
- PSMA7 (proteasome 20S subunit alpha 7)
- IQGAP1 (IQ motif containing GTPase activating protein 1)
- CROCC (ciliary rootlet coiled-coil, rootletin)
- ABCC6 (ATP binding cassette subfamily C member 6)
- STAT5B (signal transducer and activator of transcription 5B)
- HAVCR1 (hepatitis A virus cellular receptor 1)
- FCER2 (Fc epsilon receptor II)
- EP300 (EP300 lysine acetyltransferase)
- DNM1 (dynamin 1)
- DDX4 (DEAD-box helicase 4)
- BNC2 (basonuclin zinc finger protein 2)
- FKBP4 (FKBP prolyl isomerase 4)
- RPN1 (ribophorin I)
- EED (embryonic ectoderm development)
- GZMA (granzyme A)
- PHKG2 (phosphorylase kinase catalytic subunit gamma 2)
- CDK17 (cyclin dependent kinase 17)
- PLK1 (polo like kinase 1)
- SKIC2 (SKI2 subunit of superkiller complex)
- HADH (hydroxyacyl-CoA dehydrogenase)
- TSR3 (TSR3 ribosome maturation factor)
- AHSP (alpha hemoglobin stabilizing protein)
- LINC01558 (long intergenic non-protein coding RNA 1558)
- ASAH1 (N-acylsphingosine amidohydrolase 1)
- CLXN (calaxin)
- CFAP410 (cilia and flagella associated protein 410)
- CLN3 (CLN3 lysosomal/endosomal transmembrane protein, battenin)
- BAIAP3 (BAI1 associated protein 3)
- CIAO3 (cytosolic iron-sulfur assembly component 3)
- CCDC15 (coiled-coil domain containing 15)
- AMDHD2 (amidohydrolase domain containing 2)
- METRN (meteorin, glial cell differentiation regulator)
- ANGPTL2 (angiopoietin like 2)
- HTATSF1 (HIV-1 Tat specific factor 1)
- EML3 (EMAP like 3)
- FGF6 (fibroblast growth factor 6)
- NPRL2 (NPR2 like, GATOR1 complex subunit)
- ARHGAP32 (Rho GTPase activating protein 32)
- ACTB (actin beta)
- ZNF10 (zinc finger protein 10)
- APOC1 (apolipoprotein C1)
- ANKRD12 (ankyrin repeat domain 12)
- COL5A1 (collagen type V alpha 1 chain)
- DHPS (deoxyhypusine synthase)
- NUP93 (nucleoporin 93)
- EVL (Enah/Vasp-like)
- OSGIN1 (oxidative stress induced growth inhibitor 1)
- CYLD (CYLD lysine 63 deubiquitinase)
- ACAP1 (ArfGAP with coiled-coil, ankyrin repeat and PH domains 1)
- ESRRA (estrogen related receptor alpha)
- CASKIN2 (CASK interacting protein 2)
- QTMAN (queuosine-tRNA mannosyltransferase)
- ADAM22 (ADAM metallopeptidase domain 22)
- DEGS1 (delta 4-desaturase, sphingolipid 1)
- ADM (adrenomedullin)
- GAL (galanin and GMAP prepropeptide)
- KLHL21 (kelch like family member 21)
- PRG4 (proteoglycan 4)
- ABCB8 (ATP binding cassette subfamily B member 8)
- BAIAP2 (BAR/IMD domain containing adaptor protein 2)
- HOXD11 (homeobox D11)
- ATG12 (autophagy related 12)
- DEFB1 (defensin beta 1)
- CCL19 (C-C motif chemokine ligand 19)
- CD47 (CD47 molecule)
- DAXX (death domain associated protein)
- NRIP3 (nuclear receptor interacting protein 3)
- IARS2 (isoleucyl-tRNA synthetase 2, mitochondrial)
- ASIC2 (acid sensing ion channel subunit 2)
- JADE2 (jade family PHD finger 2)
- FCER1G (Fc epsilon receptor Ig)
- DBI (diazepam binding inhibitor, acyl-CoA binding protein)
- DTNA (dystrobrevin alpha)
